Organism: Homo sapiens
Source: Harmonizome dataset CMAP Signatures of Differentially Expressed Genes for Small Molecules
Set type: small molecule perturbation
Association: gene-small molecule associations by differential expression of gene following small molecule perturbation
Measurement: gene expression by microarray

Increased expression (99):
- AAK1 (AP2 associated kinase 1)
- ABCB8 (ATP binding cassette subfamily B member 8)
- ADGRB2 (adhesion G protein-coupled receptor B2)
- ADPRM (ADP-ribose/CDP-alcohol diphosphatase, manganese dependent)
- AKAP8L (A-kinase anchoring protein 8 like)
- AKT2 (AKT serine/threonine kinase 2)
- ALOXE3 (arachidonate epidermal lipoxygenase 3)
- APOE (apolipoprotein E)
- ARAP1 (ArfGAP with RhoGAP domain, ankyrin repeat and PH domain 1)
- ARFGEF2 (ARF guanine nucleotide exchange factor 2)
- ASIC3 (acid sensing ion channel subunit 3)
- B9D1 (B9 domain containing 1)
- BAZ1B (bromodomain adjacent to zinc finger domain 1B)
- C1orf21 (chromosome 1 open reading frame 21)
- CAMK2B (calcium/calmodulin dependent protein kinase II beta)
- CAMK4 (calcium/calmodulin dependent protein kinase IV)
- CASP2 (caspase 2)
- CFLAR (CASP8 and FADD like apoptosis regulator)
- CLCN1 (chloride voltage-gated channel 1)
- CLTC (clathrin heavy chain)
- COL14A1 (collagen type XIV alpha 1 chain)
- CTBP2 (C-terminal binding protein 2)
- DAPP1 (dual adaptor of phosphotyrosine and 3-phosphoinositides 1)
- DOK1 (docking protein 1)
- EDNRA (endothelin receptor type A)
- ERCC4 (ERCC excision repair 4, endonuclease catalytic subunit)
- FABP6 (fatty acid binding protein 6)
- FAM76A (family with sequence similarity 76 member A)
- FHL1 (four and a half LIM domains 1)
- GINS4 (GINS complex subunit 4)
- GNL3L (G protein nucleolar 3 like)
- GPRIN2 (G protein regulated inducer of neurite outgrowth 2)
- GREB1 (growth regulating estrogen receptor binding 1)
- GRK5 (G protein-coupled receptor kinase 5)
- GULP1 (GULP PTB domain containing engulfment adaptor 1)
- HFE (homeostatic iron regulator)
- HP1BP3 (heterochromatin protein 1 binding protein 3)
- IL1RN (interleukin 1 receptor antagonist)
- ITGB3 (integrin subunit beta 3)
- KANK1 (KN motif and ankyrin repeat domains 1)
- KLF12 (KLF transcription factor 12)
- LAMP1 (lysosome associated membrane protein 1)
- LRP4 (LDL receptor related protein 4)
- MALL (mal, T cell differentiation protein like)
- MED18 (mediator complex subunit 18)
- MRTFA (myocardin related transcription factor A)
- NF2 (NF2, moesin-ezrin-radixin like (MERLIN) tumor suppressor)
- NPC1 (NPC intracellular cholesterol transporter 1)
- NR2F1 (nuclear receptor subfamily 2 group F member 1)
- NRG1 (neuregulin 1)
- OCLM
- OGA (O-GlcNAcase)
- PARD6B (par-6 family cell polarity regulator beta)
- PCDH12 (protocadherin 12)
- PLCD1 (phospholipase C delta 1)
- PLEKHF1 (pleckstrin homology and FYVE domain containing 1)
- PLPBP (pyridoxal phosphate binding protein)
- PLXNC1 (plexin C1)
- PPP1R17 (protein phosphatase 1 regulatory subunit 17)
- PQBP1 (polyglutamine binding protein 1)
- PRDX2 (peroxiredoxin 2)
- PRKCQ (protein kinase C theta)
- PRRG4 (proline rich and Gla domain 4)
- PSMB2 (proteasome 20S subunit beta 2)
- PSMB9 (proteasome 20S subunit beta 9)
- PTPRCAP (protein tyrosine phosphatase receptor type C associated protein)
- PVR (PVR cell adhesion molecule)
- RABGAP1 (RAB GTPase activating protein 1)
- RAD52 (RAD52 DNA repair protein)
- RASSF2 (Ras association domain family member 2)
- RASSF8 (Ras association domain family member 8)
- RB1 (RB transcriptional corepressor 1)
- RCHY1 (ring finger and CHY zinc finger domain containing 1)
- RFX2 (regulatory factor X2)
- RNGTT (RNA guanylyltransferase and 5'-phosphatase)
- ROCK2 (Rho associated coiled-coil containing protein kinase 2)
- RSPH14 (radial spoke head 14 homolog)
- SEC24D (SEC24 homolog D, COPII component)
- SEMA7A (semaphorin 7A (JohnMiltonHagen blood group))
- SHFL (shiftless antiviral inhibitor of ribosomal frameshifting)
- SLC24A1 (solute carrier family 24 member 1)
- SORT1 (sortilin 1)
- SULT4A1 (sulfotransferase family 4A member 1)
- SUZ12P1 (SUZ12 pseudogene 1)
- SVEP1 (sushi, von Willebrand factor type A, EGF and pentraxin domain containing 1)
- SYDE1 (synapse defective Rho GTPase activating protein 1)
- TAOK1 (TAO kinase 1)
- TLK1 (tousled like kinase 1)
- TNFSF9 (TNF superfamily member 9)
- TP53I11 (tumor protein p53 inducible protein 11)
- UBQLN4 (ubiquilin 4)
- WDFY3 (WD repeat and FYVE domain containing 3)
- WDR55 (WD repeat domain 55)
- XRCC2 (X-ray repair cross complementing 2)
- YOD1 (YOD1 deubiquitinase)
- ZMYND8 (zinc finger MYND-type containing 8)
- ZNF235 (zinc finger protein 235)
- ZNF652 (zinc finger protein 652)
- ZSWIM1 (zinc finger SWIM-type containing 1)

Decreased expression (99):
ACADS ADTRP ANKRD7 AP1S1 APBB3 APOLD1 ARHGAP4 ARHGEF6 B3GALT4 B4GALT2 CALCOCO1 CBX4 CCDC134 CCDC88C CD34 CD3D CD80 CEL CIC CLBA1 CLCN2 CRABP1 CRLF1 CSF1R CTDP1
DDX54 DHX35 DTX2 ERN2 FADS2 FAM110B FAM204A FLJ22184 FSTL3 GABRB2 GAMT GCNT1 GPR21 H4C4 HSPA1L IQSEC2 ITGA3 KDM8 KLHL21 KLHL25 KRT15 KRT6B LYPD3 MMP15 MYOZ1
NACA2 NALF1 NHERF2 NOL12 NPIPB3 NT5DC3 OSGIN1 PAIP2B PEX26 PIM2 PLA2G4C PLAC1 POM121 PRODH PRRG2 PTPRU RAB3IL1 RAB40C RAB5B RHBDD3 RNF208 RNF39 RPH3AL RPL23AP32 S100A9
SAYSD1 SCN1B SERPINF1 SLC46A3 SMPD2 ST3GAL5 STARD3 TBC1D17 TFF2 TIGD6 TMEM8B TRDMT1 TSPAN2 USB1 USP20 VEGFB WFDC2 XDH XRCC3 XYLT2 ZBTB33 ZNF329 ZNF37BP ZNF446

Set: clindamycin-2219
